# SUV39H1

Organism: Homo sapiens
Source: CM4AI KOLF21J CRISPRi Gene Perturbation Atlas, Harmonizome

Up-regulated genes (247):
HBZ, TES, TNFRSF9, APOH, SPATS1, VWF, ZNF648, ZC3H11C, BHLHA9, LYG2, ADAM8, SYT15, FAM76A, SLC39A8, VSX2, NMUR1, C1QTNF1, ACP4, MOGAT3, SCGB3A2, LANCL3, WT1, IDO2, CSDC2, PCDHGA2,
MAP3K11, ZNF703, ADORA3, RNF113B, FGF21, CETN3, TUBB8, PLPP2, POU4F2, UBQLN4, MAT2B, ITGBL1, PSMB8, TMTC3, GPR35, EIF2S3B, OXCT1, PNLIP, BABAM1, CD300LF, CCNC, MYO15A, MAPK11, ANKRD1, PLEKHG7,
MYOZ2, MAGEA12, BCAR1, TEX26, LYPD5, DUSP8, SELE, ASB14, CFAP276, DOK7, PCDHGC3, SNX4, EPB42, F7, SLC30A6, COPA, PLCD4, MRLN, OSBP, CKM, KCNA3, ZNF74, ALDH18A1, NPC1L1, RGPD4,
CST5, ITGB1, BAHCC1, CD3D, H3C6, PCDHGA1, TAS2R1, SPEM1, PHF8, ARL17A, NIPAL4, KIRREL3, IGFL3, GOLGA7B, RS1, SLC26A4, ARSH, ZNF446, FAM240C, EXOC3L1, HOXB3, CLCNKB, LRRC56, CFAP58, VWA7,
NTN3, FPR2, ZNF98, TEX30, TCAP, XCL1, ROPN1L, CPN2, PTH2, RP9, RBL2, FLI1, ZNF556, RIPK2, ZNF175, CT55, DIPK1C, ANGPTL5, TAS1R2, ADAD2, MT1M, RNF148, HOOK2, NR4A3, TEX46,
DYNAP, GBP6, EFCAB3, NLRC4, RSPO1, DECR1, ZC2HC1B, CDHR5, LRR1, OR56A1, TFAP2C, ADRA2A, CREB3L3, CYP2A6, MED1, ORM2, ALG8, ISX, HDC, CFAP141, SH2D6, COX8C, ITGAX, MS4A12, THBD,
MB, SYMPK, SLC22A25, HYAL4, ADAM12, FNDC5, CALR3, APOBEC1, EPCIP, CD6, SPINK4, APOL6, ALDOB, ZNF761, SHE, TMEM45B, ZNF25, ALG10B, SERPINA9, C9orf153, RNF112, CD209, BCS1L, FNDC1, LRRN4CL,
CLEC1A, ACAA2, ABCA9, CD22, FOXS1, DENND6B, SLC9A3, PLG, C2CD4A, PSMA8, CD28, LRRC42, CLDN9, PDYN, VXN, SNX27, RICTOR, ADCYAP1R1, ARMCX1, PADI1, CAV3, TTLL13, ENPP4, FST, SPATA17,
ZBTB16, PITX2, LAMA4, NAPSA, SLC22A24, LAMB4, IFITM10, TAS1R1, CD86, RAB36, ZNF345, C2CD4B, TMED1, UNC93A, PRR4, SLC6A5, KCNJ15, DOK3, VWC2L, FEN1, FSHR, FYB1, ESPN, LEF1, ATP6V1D,
MUC1, YIPF1, PGR, IFITM5, PCDHGA4, DUSP29, HLX, FAM151A, POLR1B, ZAR1L, NDEL1, TMEM139, IL7R, ATXN1, PCDHA8, TMEM59, CHRD, ARHGEF25, AMHR2, AKR1C2, CXorf65, NYAP1
